# Indacaterol (maleate)_CFPAC-1

Organism: Homo sapiens
Source: Harmonizome dataset Tahoe Therapeutics Tahoe 100M Perturbation Atlas
Set type: drug perturbation
Association: gene-drug perturbation associations by differential expression of gene following drug perturbation
Measurement: gene expression by RNA-seq

Indacaterol (maleate) perturbation in CFPAC-1 cell line (Tahoe Therapeutics)

Increased expression (100):
B2M, IGFBP3, TMSB4X, TANC2, SYNE2, DTNA, EZR, CCNY, SCD, NPEPPS, FAM13A, AKAP12, CP, LMO7, OGA, MEF2A, PGK1, PPP1R15A, ANKRD11, KMT2C, GRB10, COPA, LAMB3, KDM5B, MMP7,
MXI1, VIM, PARD3, RAB6A, KANSL1, DYRK1A, AHNAK2, RAB1A, IGF1R, TMSB10, MCU, HELZ, TRA2A, RBPJ, PPP2R2A, CALM2, HILPDA, CNOT2, KDM3A, MBOAT2, FUT8, WIPF2, SUCO, KIRREL1, SEC23A,
GNPDA1, TFG, WSB1, FLNB, FTH1, HSP90AB1, LPP, KRT8, SF3B1, PDE4D, FMNL2, FGFR1, RAB7A, RAI1, MARCHF6, CAMK1D, NGLY1, GOLGA4, ZNF292, SDC4, PLS3, NCKAP5, CD55, GFPT1, CYP51A1,
FNBP1L, SPDYA, OSBPL9, ELL2, RABGEF1, FGD6, SESTD1, ERO1A, GPBP1, PLOD2, CALR, ITPRID2, CCDC47, TSC22D2, ENO1, PTPN12, KIAA1671, GBE1, HOOK2, RBM39, FAM162A, CSGALNACT1, CMIP, FOXO3, ARL6IP1

Decreased expression (100):
GAPDH, MT2A, NDRG1, FNDC3B, LOC112694756, HMGA1, DCBLD2, ITGB1, ASPH, ITGA2, NAMPT, POTEF, KRT19, CDCP1, PDIA3, ACTG1, ALCAM, SMAD3, RPL11, FAM3C, TGM2, EIF1, TPM1, SPTBN1, RPL23,
HSPA5, RPS2, STAT1, RPLP1, OSMR, DSG2, RNF213, EFNA5, MX1, RPL9, UBC, CCNL1, TXNIP, EGR1, LAMA4, RPLP0, NRP1, AP2B1, BICC1, MAP1B, KIAA1217, PTPN14, LAMB1, YWHAZ, HSP90AA1,
MACC1, LAMC2, BRD2, RAPGEF2, IFI16, KLF6, MYOF, ALDH1A3, WWTR1, RPL19, P4HB, DST, EEF1A1, MUC4, INPP4B, SLTM, PKM, CLTC, CTNND1, PABPC1, NUCKS1, PATJ, DDX60L, RTN4, DPYD,
RUNX1, ZFP36L1, TNIP1, ACTN1, SLC25A37, PARP14, DUSP5, RPS8, NFKBIZ, SAMD9, IFIT3, SMYD3, NFKBIA, TFPI, SEMA3C, NPM1, NOTCH2, TAGLN2, LRBA, RPS23, PEG10, ANO6, DSTN, AREG, MYADM
